16-phenyltetranorprostaglandin E2-7505
Homo sapiens, Harmonizome dataset CMAP Signatures of Differentially Expressed Genes for Small Molecules

Set type: small molecule perturbation
Association: gene-small molecule associations by differential expression of gene following small molecule perturbation
Measurement: gene expression by microarray

Increased expression (99):
A1CF, ABCG1, ABHD5, ACBD4, ADAM5, ANKEF1, ANKRD12, APC, ARC, B4GALT7, BCAM, BLZF1, C5, CARTPT, CD82, CDH1, CDYL, CHKB, CHST7, CSTA, CWF19L1, CYP1B1, DCAF17, DIS3, DST,
DTNA, EHD2, EIF1, ERN2, FAXDC2, FGL1, FUT4, GAS7, GINS3, GLRX3, GLS, GLS2, GPER1, GRB10, HCN2, HLA-F, HPN, INO80D, ITGB3, LINC00115, LINC00597, LOC730101, LRRFIP2, LTBP4, MAPK14,
MED12, MID2, MRPL44, MTMR2, MTSS1, NSD3, NUP62CL, OR7E47P, PCNX2, PCYT1A, PDE3B, PDE4A, PDE4DIP, PEX7, PODNL1, PTTG3P, PUS7L, RABEP1, RHBDD3, RNF19B, RPL35A, RPS28, SERPINA1, SERPINA5, SETD4,
SLC25A23, SLC48A1, SMAD4, SMG6, SMIM14, SNCG, SOCS5, SOD2, TAOK2, TBC1D22A, TFG, TMEM231, TMEM63A, TRAIP, TRIM14, USB1, USP7, UTP14A, VIPR2, WAS, ZNF174, ZNF205, ZNF37BP, ZNF821

Decreased expression (99):
- CNNM4 (cyclin and CBS domain divalent metal cation transport mediator 4)
- TUBA4B (tubulin alpha 4b)
- IL17RA (interleukin 17 receptor A)
- SLC1A2 (solute carrier family 1 member 2)
- A4GALT (alpha 1,4-galactosyltransferase (P1PK blood group))
- MYO1F (myosin IF)
- IQSEC2 (IQ motif and Sec7 domain ArfGEF 2)
- VCPIP1 (valosin containing protein interacting protein 1)
- LZTS3 (leucine zipper tumor suppressor family member 3)
- CRYGD (crystallin gamma D)
- SUV39H2 (SUV39H2 histone lysine methyltransferase)
- TGFB1I1 (transforming growth factor beta 1 induced transcript 1)
- GAMT (guanidinoacetate N-methyltransferase)
- GEMIN8 (gem nuclear organelle associated protein 8)
- DOC2A (double C2 domain alpha)
- OPLAH (5-oxoprolinase, ATP-hydrolysing)
- LZTFL1 (leucine zipper transcription factor like 1)
- EML4 (EMAP like 4)
- NRSN2 (neurensin 2)
- PPEF1 (protein phosphatase with EF-hand domain 1)
- TMC7 (transmembrane channel like 7)
- FBXO2 (F-box protein 2)
- CARF (calcium responsive transcription factor)
- NRTN (neurturin)
- OVOL1 (ovo like transcriptional repressor 1)
- B3GNT4 (UDP-GlcNAc:betaGal beta-1,3-N-acetylglucosaminyltransferase 4)
- PCDHGA9 (protocadherin gamma subfamily A, 9)
- NUP42 (nucleoporin 42)
- MXRA8 (matrix remodeling associated 8)
- CRY2 (cryptochrome circadian regulator 2)
- KIZ (kizuna centrosomal protein)
- FLCN (folliculin)
- DEF6 (DEF6 guanine nucleotide exchange factor)
- SLN (sarcolipin)
- ZAP70 (zeta chain of T cell receptor associated protein kinase 70)
- WFDC2 (WAP four-disulfide core domain 2)
- SLC26A6 (solute carrier family 26 member 6)
- MPP3 (MAGUK p55 scaffold protein 3)
- CHRNA6 (cholinergic receptor nicotinic alpha 6 subunit)
- ZNF586 (zinc finger protein 586)
- ANP32A-IT1 (ANP32A intronic transcript 1)
- CLCN2 (chloride voltage-gated channel 2)
- ADTRP (androgen dependent TFPI regulating protein)
- ZCCHC24 (zinc finger CCHC-type containing 24)
- OSGEPL1 (O-sialoglycoprotein endopeptidase like 1)
- GAN (gigaxonin)
- TEP1 (telomerase associated protein 1)
- JAM3 (junctional adhesion molecule 3)
- NPHP1 (nephrocystin 1)
- CHST10 (carbohydrate sulfotransferase 10)
- BEX4 (brain expressed X-linked 4)
- FADS2 (fatty acid desaturase 2)
- SCARA3 (scavenger receptor class A member 3)
- CDK3 (cyclin dependent kinase 3)
- TPST1 (tyrosylprotein sulfotransferase 1)
- BIRC7 (baculoviral IAP repeat containing 7)
- LENEP (lens epithelial protein)
- KRT75 (keratin 75)
- PEX26 (peroxisomal biogenesis factor 26)
- MICAL3 (microtubule associated monooxygenase, calponin and LIM domain containing 3)
- KANK3 (KN motif and ankyrin repeat domains 3)
- SPEG (striated muscle enriched protein kinase)
- RUSC2 (RUN and SH3 domain containing 2)
- SAMHD1 (SAM and HD domain containing deoxynucleoside triphosphate triphosphohydrolase 1)
- IRF6 (interferon regulatory factor 6)
- CDH10 (cadherin 10)
- HDAC5 (histone deacetylase 5)
- BST1 (bone marrow stromal cell antigen 1)
- ZNF471 (zinc finger protein 471)
- AXIN1 (axin 1)
- PYHIN1 (pyrin and HIN domain family member 1)
- ETV6 (ETS variant transcription factor 6)
- PIM2 (Pim-2 proto-oncogene, serine/threonine kinase)
- IL15RA (interleukin 15 receptor subunit alpha)
- MACO1 (macoilin 1)
- DNAJA4 (DnaJ heat shock protein family (Hsp40) member A4)
- DGCR11 (DiGeorge syndrome critical region gene 11)
- IRF2 (interferon regulatory factor 2)
- DAGLA (diacylglycerol lipase alpha)
- SGK1 (serum/glucocorticoid regulated kinase 1)
- CHST8 (carbohydrate sulfotransferase 8)
- H2BC11 (H2B clustered histone 11)
- CTDP1 (CTD phosphatase 1)
- KLF3 (KLF transcription factor 3)
- CDK20 (cyclin dependent kinase 20)
- ARID3B (AT-rich interaction domain 3B)
- ADAM18 (ADAM metallopeptidase domain 18)
- EFNA3 (ephrin A3)
- LPAR3 (lysophosphatidic acid receptor 3)
- CHRM3 (cholinergic receptor muscarinic 3)
- FLJ11710
- ITPKA (inositol-trisphosphate 3-kinase A)
- RNF19A (ring finger protein 19A, RBR E3 ubiquitin protein ligase)
- GPR87 (G protein-coupled receptor 87)
- ZNF10 (zinc finger protein 10)
- ZIC4 (Zic family zinc finger 4)
- DNAJA2 (DnaJ heat shock protein family (Hsp40) member A2)
- SLC46A3 (solute carrier family 46 member 3)
- ZNF155 (zinc finger protein 155)
